PF-8380
Homo sapiens, Harmonizome dataset DeepCoverMOA Drug Mechanisms of Action

Link: https://pubchem.ncbi.nlm.nih.gov/compound/25265312
Set type: drug perturbation
Association: gene-small molecule associations by differential expression of gene following small molecule perturbation
Measurement: protein expression by mass spectrometry

High expression (99):
PLEKHH2 IFIT3 KMT2B PKHD1 CEP57 ZBTB8A FSIP2 TSPAN9 MCRIP2 METTL6 RGPD2 RAD52 VMA12 CCDC34 KCTD17 ZNF431 REX1BD ADCY10 SEMA6B FAN1 ZNF57 ENOX1 WNT10B MFHAS1 ADM
SIKE1 MIEN1 ZBTB41 ZNF92 VPS37B SH2D5 DPY30 LRRC58 WDR25 CSNK1G2 CR2 MAGEA2 AGAP2 DPP8 NCOR1 COA4 NPHP4 BORA DCBLD1 LMOD1 CCDC90B OSBPL7 ZNF780A ARSB PSRC1
VDR ZSCAN21 CKS2 IRX4 MAP2K5 ITGB8 FRRS1 ATXN3 SPNS1 BBS10 PPP1R15B CCDC77 ZNF185 FRK EPB41L5 ADPRH BAHCC1 ZNF276 USP19 NCOA4 C6orf62 MADD APBB1 DNLZ RASSF7
FCHO1 MDM4 RLIM FGFR1OP2 PCDHGA10 VPS37C ICOSLG H2BC26 E2F7 VMA22 PITX2 NKAP USP33 GATA2 VPS54 PRKRIP1 DAP LENG9 MIGA2 MYT1 FBXL14 GINS2 EVA1C ANKS6

Low expression (99):
- KLHL23 (kelch like family member 23)
- PIP (prolactin induced protein)
- SPTBN5 (spectrin beta, non-erythrocytic 5)
- DIPK1B (divergent protein kinase domain 1B)
- EGR1 (early growth response 1)
- TBC1D31 (TBC1 domain family member 31)
- METTL22 (methyltransferase 22, Kin17 lysine)
- KIF26A (kinesin family member 26A)
- CTHRC1 (collagen triple helix repeat containing 1)
- SNX19 (sorting nexin 19)
- ARL14EPL (ARF like GTPase 14 effector protein like)
- DEPDC1 (DEP domain containing 1)
- SERPINE1 (serpin family E member 1)
- TSPAN5 (tetraspanin 5)
- SEMA3B (semaphorin 3B)
- JUN (Jun proto-oncogene, AP-1 transcription factor subunit)
- PAQR4 (progestin and adipoQ receptor family member 4)
- RBKS (ribokinase)
- ATF3 (activating transcription factor 3)
- FGGY (FGGY carbohydrate kinase domain containing)
- CAVIN2 (caveolae associated protein 2)
- PLEKHA3 (pleckstrin homology domain containing A3)
- LSM11 (LSM11, U7 small nuclear RNA associated)
- SLC38A12 (solute carrier family 38 member 12)
- F2RL1 (F2R like trypsin receptor 1)
- SESN1 (sestrin 1)
- ZBED4 (zinc finger BED-type containing 4)
- LYST (lysosomal trafficking regulator)
- ZNF317 (zinc finger protein 317)
- TFAP4 (transcription factor AP-4)
- PON3 (paraoxonase 3)
- PGBD2 (piggyBac transposable element derived 2)
- TTL (tubulin tyrosine ligase)
- DUSP4 (dual specificity phosphatase 4)
- IQCJ-SCHIP1 (IQCJ-SCHIP1 readthrough)
- TNS4 (tensin 4)
- CMTM4 (CKLF like MARVEL transmembrane domain containing 4)
- RNF19A (ring finger protein 19A, RBR E3 ubiquitin protein ligase)
- JAK3 (Janus kinase 3)
- IFT70B (intraflagellar transport 70B)
- HSPG2 (heparan sulfate proteoglycan 2)
- NOTCH3 (notch receptor 3)
- ENO1 (enolase 1)
- LRFN3 (leucine rich repeat and fibronectin type III domain containing 3)
- NRP1 (neuropilin 1)
- USP43 (ubiquitin specific peptidase 43)
- HOMEZ (homeobox and leucine zipper encoding)
- JRK (Jrk helix-turn-helix protein)
- N4BP3 (NEDD4 binding protein 3)
- ZNF557 (zinc finger protein 557)
- NR4A2 (nuclear receptor subfamily 4 group A member 2)
- UPRT (uracil phosphoribosyltransferase homolog)
- DPY19L2 (dpy-19 like 2)
- HECA (HECA ribonucleoprotein granule regulator)
- SDHAF4 (succinate dehydrogenase complex assembly factor 4)
- CERCAM (cerebral endothelial cell adhesion molecule)
- TACSTD2 (tumor associated calcium signal transducer 2)
- RHBDF1 (rhomboid 5 homolog 1)
- B4GALT2 (beta-1,4-galactosyltransferase 2)
- TINAGL1 (tubulointerstitial nephritis antigen like 1)
- HMOX2 (heme oxygenase 2)
- PBLD (phenazine biosynthesis like protein domain containing)
- HMGCR (3-hydroxy-3-methylglutaryl-CoA reductase)
- PXMP4 (peroxisomal membrane protein 4)
- KIF27 (kinesin family member 27)
- DUSP5 (dual specificity phosphatase 5)
- APOB (apolipoprotein B)
- FAM110C (family with sequence similarity 110 member C)
- MAPK7 (mitogen-activated protein kinase 7)
- KLHL9 (kelch like family member 9)
- PDGFA (platelet derived growth factor subunit A)
- CACNB3 (calcium voltage-gated channel auxiliary subunit beta 3)
- OLFM2 (olfactomedin 2)
- VCF1 (VCP nuclear cofactor family member 1)
- SELENOF (selenoprotein F)
- TTLL5 (tubulin tyrosine ligase like 5)
- CLK4 (CDC like kinase 4)
- RAB19 (RAB19, member RAS oncogene family)
- MLX (MAX dimerization protein MLX)
- TMCC1 (transmembrane and coiled-coil domain family 1)
- ANO10 (anoctamin 10)
- AGPAT4 (1-acylglycerol-3-phosphate O-acyltransferase 4)
- SLC26A2 (solute carrier family 26 member 2)
- NEU3 (neuraminidase 3)
- SLC25A40 (solute carrier family 25 member 40)
- HIPK1 (homeodomain interacting protein kinase 1)
- NF1 (neurofibromin 1)
- TFPI (tissue factor pathway inhibitor)
- ARHGEF28 (Rho guanine nucleotide exchange factor 28)
- SAMD8 (sterile alpha motif domain containing 8)
- GPANK1 (G-patch domain and ankyrin repeats 1)
- MFGE8 (milk fat globule EGF and factor V/VIII domain containing)
- SDC4 (syndecan 4)
- SLC39A3 (solute carrier family 39 member 3)
- DEDD (death effector domain containing)
- CAMK1D (calcium/calmodulin dependent protein kinase ID)
- KIAA0513 (KIAA0513)
- ATG4D (autophagy related 4D cysteine peptidase)
- DGKD (diacylglycerol kinase delta)
